BRD-K22789789
Homo sapiens, Harmonizome dataset LINCS L1000 CMAP Chemical Perturbation Consensus Signatures

Set type: small molecule perturbation
Association: gene-small molecule associations by differential expression of gene following small molecule perturbation
Measurement: gene expression by L1000 assay

Increased expression (3):
- SIRT3 (sirtuin 3)
- ADAM10 (ADAM metallopeptidase domain 10)
- ANGPTL2 (angiopoietin like 2)

Decreased expression (5):
- NFATC3 (nuclear factor of activated T cells 3)
- APBB2 (amyloid beta precursor protein binding family B member 2)
- PLCB3 (phospholipase C beta 3)
- SERPINF2 (serpin family F member 2)
- CSF2 (colony stimulating factor 2)
